Pja2 P2Rx3 P2Rx7 Axis GSE109699 1
Mus musculus, Enrichr library RNAseq Automatic GEO Signatures Mouse

Study: GSE109699
Set type: genes differentially expressed between conditions of a GEO RNA-seq study

Up-regulated or higher (250):
4930453N24Rik, Abhd10, Ackr3, Acp5, Acta2, Adamts7, Adcy7, Adprh, Aen, Ak1, Akr1b1, Akr1c13, Aldh3a1, Anxa8, Ap2m1, Arl13b, Ass1, Atg3, Atoh8, Atp13a5, Atp1a3, Atp6v1a, Bax, Bbx, Bdkrb1,
Bgn, Btg2, CAAA01147332.1, Cadm1, Cald1, Carhsp1, Cav1, Ccdc80, Ccn5, Ccng1, Cd47, Cd80, Cdc20, Cdc45, Cdkn1a, Cggbp1, Chi3l1, Cip2a, Ckap2, Cldnd1, Cndp2, Col12a1, Col5a2, Col8a1, Cpox,
Cpt1a, Crybg3, Csf2rb, Cxcl5, Dcbld2, Des, Dglucy, Dipk2a, Dppa2, Dppa4, Dpy19l1, Dstn, Dzip3, Eda2r, Eif4g1, Emb, Emilin2, Entpd5, Epb41, Epb41l4a, Ephx1, Erdr1x, Ereg, Ess2, Ext1,
Fam162a, Fas, Fbln2, Fgf7, Filip1l, Foxf2, Fstl1, Fth1, Fyttd1, Galnt1, Gbe1, Gbp7, Gclc, Glipr1, Gm10243, Gm4541, Gm7910, Golgb1, Gpr153, Grem2, Gsk3b, Gspt1, Gtf2e1, H2aj, H6pd,
Hapstr1, Heg1, Hira, Hmga2, Ift57, Igfbp4, Igfbp7, Ikbkg, Inf2, Itgb5, Itpripl2, Junb, Kalrn, Kansl2, Kif20a, Kif26b, Klf4, Kpna1, Lcn2, Ldhb, Lrrc58, Lrrc8d, Lsg1, Ltbp1, Lxn,
Ly6a, Ly6c1, Magea8, Marcksl1, Mcm4, Mdm2, Mid1, Mix23, Mmd, Mmp19, Ms4a4d, Naa50, Ncbp2, Ncf4, Nde1, Ndufb4c, Nectin3, Nfatc1, Nfkb1, Nfkbia, Nfkbiz, Niban2, Nid1, Nos2, Nqo1,
Nr1d1, Nxpe3, Oaf, Id3, Osbpl11, Osmr, P2rx7, Pak2, Parl, Parp9, Pcdh7, Pcdhgb6, Pcnp, Pdgfc, Pdia5, Pfkfb3, Pgd, Phlda3, Phldb2, Pja2, Pla2g4a, Plcxd2, Plscr2, Plxnb1, Poglut1,
Polq, Pou6f1, Ppp1r2, Prdx6, Prl2c2, Prl2c3, Pros1, Psmd2, Psrc1, Ptch1, Ptgfrn, Ptgs1, Ptgs2, Ptp4a1, Qtrt2, Ranbp1, Rmp64, Rnf168, Robo2, Rpl24, Rpl30-ps9, Rpl35a, Rpl35a-ps2, Rpl35a-ps3, Rpl35a-ps4,
Rpl35a-ps6, Sbsn, Scamp5, Scarf2, Sdc1, Sema3c, Senp2, Senp5, Serpina3n, Serpinb9b, Serpine1, Sesn2, Skil, Slc22a23, Slc40a1, Slc43a2, Slc47a1, Snn, Snx4, Sod3, Sox4, Tbx3, Tfg, Tfrc, Thbs1,
Tiam1, Tmem154, Tmem181a, Tmsb4x, Tnfrsf1b, Tns4, Tnxb, Tomm70a, Trmt10c, Trp53inp1, Ttn, Ugt1a6a, Ugt1a6b, Uhrf2, Umps, Usp14, Vasn, Vcan, Vegfd, Vmp1, Yeats2, Zbtb4, Zfp148, Zfp654, Zmat3

Down-regulated or lower (250):
2310022B05Rik, Aacs, Acadm, Acsl3, Acss2, Actg1, Adam22, Adamts2, Adamts5, Adamts1, Adamtsl5, Ahsa2, Aldh1l1, Aldh1l2, Amot, Ank2, Ank3, Ankrd1, Aox3, Ap3b2, Apc2, Apcdd1, Apln, Apol9a, Appl2, Arhgap18,
Arsg, Asns, Atp11b, Atp6-ps, Btnl7-ps, Ca9, Canx, Capn6, Ccn1, Ccn2, Cdkl5, Cdsn, Cep57l1, Cers2, Cers4, Ces1d, Cfap410, Clk4, Cnn2, Col3a1, Col4a6, Col5a3, Col6a1, Col6a2, Commd1,
Copz2, Coq9, Cp, Cpe, Cped1, Cpped1, Creb3l2, Cyba, Cyp2b13, Cyp3a41a, Cyp51, Cyth3, Dcn, Dhcr24, Dhcr7, Dlk1, Dpep1, Dpt, Dtx3, Dtx4, Dusp1, Dyrk4, Egr1, Lbp, Elovl6,
Eps8, Eva1b, Fam120c, Fam3c, Fdft1, Fdps, Fer1l6, Fgfr1, Fkbp11, Flrt2, Fnip1, Gaa, Gabbr1, Gas1, Gask1b, Gfpt1, Ghr, GM10040, Gm14226, Gm18537, Gm2012, Gm28230, GM9747, Gpc6, Gpnmb,
Gpt2, Grn, Guf1, Gypc, Hdac5, Hes6, Hexb, Hmgcr, Hmgcs1, Hmgn3, Hspa12a, Hsph1, Htra3, Idh2, Idi1, Ifi47, Il2rg, Insig1, Ints6l, Islr, Itgbl1, Jag1, Lama2, Lama5, Ldlr,
Lgals3bp, Lgalsl, Lrp8, Lsm11, Lss, Fez1, Magee1, Map1lc3a, Mapk9, Masp1, Mcrip1, Mfap5, Morc4, Msln, Msmo1, mt-Nd3, Mtrnr2l7, Mtss2, Mvd, Naga, Ncam1, Ndrg1, Ndrg4, Necab1, Nedd9,
Nid2, Nlrp4f, Nova1, Npm1, Nsdhl, Obscn, Ogn, Osr1, P4ha2, Pak3, Pank3, Patj, Pcdh10, Pck2, Pde5a, Phactr1, Plau, Pld4, Pmvk, Postn, Ppm1h, Ppp3cb, Prelp, Prex2, Prkar2b,
Psd4, Ptgis, Rgl3, Rnf130, Rorc, Rps12, Rps27a, Rsph3b, S1pr3, Scarb1, Scd1, Scd2, Scn3a, Selenbp1, Sema5a, Septin8, Sertad2, Sgcb, Sgcd, Sgsm1, Shroom1, Sirpa, Slc2a5, Slc36a1, Slc38a4,
Slc4a4, Sms-ps, Acat2, Spcs3, Spred2, Sqle, Srebf2, St6gal1, Stard4, Stat2, Stk3, Stx1a, Stxbp5, Styxl2, Suclg2, Svep1, Swap70, Syde2, Tbc1d9b, Tdrd9, Tenm4, Tgtp1, Tgtp2, Thy1, Tmeff2,
Tnc, Tnfrsf9, Tnik, Tnip1, Tnr, Trak1, Trib2, Trim24, Trim30a, Trim30d, Tspan5, Ttc17, Uap1l1, Ugp2, Usp17la, Usp17le, Vcl, Vdac1, Vps54, Wdfy4, Xtbd1, Zfhx4, Zfp518b, Zfp773
